Organism: Mus musculus
Source: Enrichr library Gene Perturbations from GEO
Set type: genes differentially expressed after knockdown, knockout, mutation or overexpression of the named gene
Resource: http://www.ncbi.nlm.nih.gov/geo/

Up-regulated or higher (358):
Aadac, Aamp, Abcb4, Abcd3, Acaa1b, Acadm, Acox1, Acsl1, Adh1, Adh5, Adk, Agt, Agxt, Ahsg, Ak2, Akr1c13, Akr1c6, Alad, Aldh3a2, Ang, Apoa4, Apoa5, Apoc2, Apof, Apoh,
Apom, Aqp9, Arf1, Por, Atf5, Atp5f1c, Atp5f1e, Atp5po, Atp6v0d1, Atraid, Bckdhb, Bsg, C4a, Ca5a, Ca8, Capns1, Cct4, Cct7, Cct8, Cd164, Cd1d2, Cd302, Cd74, Cd81, Cebpa,
Ces1c, Cfi, Chchd10, Cideb, Clec4f, Cog6, Col18a1, Comt, Copa, Cops6, Cpt1a, Csad, Cst3, Scp2, Ctsh, Ctsl, Cyc1, Cpn1, Cyp17a1, Cyp1a2, Cyp2a12, Cyp2c38, Cyp2c39, Cyp2c50, Cyp2c67,
Cyp2d10, Cyp2f2, Cyp3a11, Cyp3a13, Cyp3a16, Cyp3a25, Cyp4a10, Cyp4a14, Cyp8b1, Dbp, Ddt, Dhrs1, Dhrs4, Dhrsx, Dnaja3, Dscaml1, Dvl1, Dynll1, Ech1, Echs1, Eci1, Eci2, Eef1a1, Eef1d, Eef2,
Eif1, Eif3c, Eif3g, Eif4a2, Eif5, Elovl2, Elovl5, Ephx2, Erp44, Etfa, Etfb, Etfdh, F10, F13b, Fabp2, Fads1, Fah, Fam107b, Fdft1, Fdps, Fdx1, Fgb, Fggy, Fkbp2, Gaa,
Gabarap, Gabarapl1, Gas5, Gch1, Rgs16, Gm10845, Gm11353, Gm15772, Gnai3, Gne, Gnmt, Gps1, Gstt1, Gstt2, H2-D1, H2-K2, H2-Q10, H2-Q2, H2bc4, H3c14, H6pd, Hadh, Hadhb, Hagh, Hc,
Herpud1, Hgd, Higd2a, Hint1, Hk1, Hmgcl, Hmgcs1, Hmgcs2, Hp, Hpn, Hsd17b11, Hsd17b4, Hsd3b6, Hsp90ab1, Hsp90b1, Hspa5, Hspa8, Idi1, Igfbp2, Igfbp4, Igkc, Igkv6-23, Ilrun, Inhca, Inmt,
Itih1, Itih2, Itih3, Itih4, Krt18, Krt8, Lcat, Ldha, Lipc, Lmo7, LOC100048884, LOC100504882, Lpin2, Lrg1, Manf, MARC2, Mgst1, Mir686, Morf4l1, Mrpl24, Msmo1, Msrb1, Mt1, Mug1, Mug3-ps,
Nat8f1, Ndufa11, Ndufa13, Ndufa8, Ndufa9, Ndufb11, Ndufb8, Ndufb9, Ndufc1, Ndufs1, Ndufs2, Ndufs3, Ndufv1, Nit2, Npc1, Npm1, Nr1d1, Nucleolin, Pabpc1, Pcbp1, Pcbp2, Pck1, Pcyt2, Pdhb, Pemt,
Pgk1, Phb2, Phlda1, Phyh, Plg, Plpp3, Pnp, Rbp4, Pomp, Pon1, Ppdpf, Ppib, Ppp2r5a, Prdx5, Prkcsh, Prm1, Proc, Psd, Psma2, Psma5, Psma7, Psmb3, Psmb4, Psmb6, Psmd1,
Psmd3, Psmd4, Psmd6, Ptms, Pxmp2, Rab5if, Rab9, Rabac1, Rac1, Rack1, Rarres2, Rbp1, Rcl1, Retreg2, Retsat, Rnase4, Rnf10, Rnf149, Rnf167, Rnf5, Rpl10, Rpl10a, Rpl13, Rpl19, Rpl21,
Rpl22l1, Rpl27a-ps4, Rpl28, Rpl3, Rpl6, Rpl7, Rpl7a, Rpl8, Rplp0, Rplp1, Rps11, Rps16-ps2, Rps18-ps6, Rps19, Rps2, Rps27a, Rps3, Rps3a1, Rps5, Rps6, Rps7, Rpsa-ps10, Saa4, Sar1b, Saraf,
Scarb1, Sdc4, Sdhc, Sdhd, Sec14l2, Selenbp1, Selenof, Sephs2, Serpina1a, Serpina3n, Serpinc1, Serpinf1, Serpinf2, Serping1, Sigmar1, Sirt3, Slc10a1, Slc25a20, Slc25a39, Slc25a47, Slc27a2, Slc27a5, Slc2a2, Slc37a4, Slc38a4,
Slc3a2, Snap47, Snrk, Srp68, Srpra, Stard10, Stbd1, Suclg1, Tdo2, Tef, Timm13, Timm23, Tlcd4, Tmem205, Tmem97, Tpi1, Trir, Trmt1, Trp53inp2, Tspo, Tst, Txndc5, Ubb, Ubxn1, Upp2,
Uqcrc1, Uqcrq, Vkorc1, Vnn1, Vps28, Vtn, Ybx1, Zwint

Down-regulated or lower (242):
Rpl41, Aass, Ethe1, Dcn, Bhmt2, Slc25a15, Nop10, Serpina3c, Hba-a1, Aldh1a1, Cox7b, C3, Sult3a1, Hpx, Zap70, Prodh2, Mup1, Aldh2, Lect2, Fgg, Slirp, Cyp2b9, Pah, Tgtp1, Impa1,
Rps24, Pdcd4, Rida, Rps26, Thrsp, Spg21, Rgn, Mxd4, Apcs, Arpc2, Alb, Igtp, Kdelr1, Ubc, Arg1, Gstp1, Aqp8, Nnmt, Keg1, Gm10221, Cyp2c70, Acsl5, Cxcl9, Slc44a1, Rpl37,
Fmo3, Hba-a2, Tra2b, Alas1, Mbl2, Ugt2b5, Zfp36l1, Reep6, Hbb-b2, Ndfip1, Ndufa7, F9, Rps28, Gng5, Cyp4v3, Uox, Slc25a25, Cd5l, Rsrp1, Laptm4a, Gstz1, Clu, B2m, Errfi1, Hspe1,
Cd59a, Ca3, Mup7, S100a10, Cp, Tubb3, Ces1d, Abcc3, Cox17, Fasn, Cox6c, Dbi, Gbp3, Hal, Atl2, Cyp2b13, AW112010, Hsd3b7, Cyb5r3, Polr2l, Fabp5, Zc3h3, Ugt1a10, Hif1a, Igf1,
Cebpb, Glrx3, Gstm1, Rnf11, Orm2, G6pc1, Cox6a1, Gnai2, Ces1g, GM19491, Orm1, Plk3, Mt2, Dap, Ndufa5, Atp5mk, Rdh11, Cps1, Gstm3, Snx9, Atp5c1-ps, Gpam, Tex261, Cyp26a1, Pcdha12,
Scd1, Fmo1, Ccl9, Psen2, C2cd2, Igfbp1, Serpina1b, Elovl6, Ly6e, Irgm2, Sec61g, Wfdc21, Serpina1e, Psmb9, Adipor2, Mmut, Krtcap2, Prdx1, Mup3, Cd1d1, Mug2, Epn1, Qdpr, AI506816, Oat,
Cyp2a5, Acly, Xdh, Tmsb4x, Ly6a, Tcn2, Rnpepl1, Iyd, Pgrmc1, Ambp, Gsta3, Ugp2, Aldh9a1, Prdx4, F7, Apob, Lst1, Cfhr2, Chd4, Cfhr1, Nfe2l2, Tmem176a, Pigr, Ndufab1, Gm6570,
Me1, Mup4, Slc22a1, Bag3, Dmgdh, Ephx1, Cdo1, Psmb8, Marchf6, Cfhr4, Ptp4a1, Hao2, Srebf1, Cyp2d26, Hbb-b1, Cyp2e1, Fbp1, Azgp1, Atp5pf, Hamp, Uqcrc2, Ndufb5, Arl5a, Jund, Aldob,
Dnaaf10, Ces3a, Apoc1, Cd47, Dusp1, Ddit4, Cmtm8, Cox7c, Mst1, Pzp2, Acaa2, Elob, Otc, Tomm7, Slc31a1, Sult2a2, Tfpi2, Rpl5, Cyb5b, Mia2, Mup5, C9, Pgm2, H2-K1, Ormdl3,
Tat, Dio1, Dstn, Snrpe, Fabp1, Marco, Id2, Ubl5, Gdpd3, Prlr, Tab2, Ttr, Itm2b, Uqcr10, Rpl34, LOC67527, Zbtb20

Gene set: Nfe2l2 KO mouse GSE867 sample 726
Study: GSE867
